# LJP006 MCF10A 24H-selumetinib-3.33

Organism: Homo sapiens
Source: Enrichr library LINCS L1000 Chem Pert
Set type: genes differentially expressed after treatment with a drug or compound
Resource: https://clue.io/

Up-regulated or higher (127):
- ADIRF (adipogenesis regulatory factor)
- CRIP1 (cysteine rich protein 1)
- TPD52L1 (TPD52 like 1)
- SOD2 (superoxide dismutase 2)
- ALDH1A1 (aldehyde dehydrogenase 1 family member A1)
- UST (uronyl 2-sulfotransferase)
- FHL1 (four and a half LIM domains 1)
- TPM1 (tropomyosin 1)
- AOPEP (aminopeptidase O (putative))
- CAPN1 (calpain 1)
- STK26 (serine/threonine kinase 26)
- DNAJB2 (DnaJ heat shock protein family (Hsp40) member B2)
- CD47 (CD47 molecule)
- ALDH2 (aldehyde dehydrogenase 2 family member)
- H2BC12 (H2B clustered histone 12)
- RBP4 (retinol binding protein 4)
- EPHX1 (epoxide hydrolase 1)
- PDGFD (platelet derived growth factor D)
- SERPINF1 (serpin family F member 1)
- ORAI3 (ORAI calcium release-activated calcium modulator 3)
- CYP4B1 (cytochrome P450 family 4 subfamily B member 1)
- CELF2 (CUGBP Elav-like family member 2)
- F13A1 (coagulation factor XIII A chain)
- TGFBR3 (transforming growth factor beta receptor 3)
- PNRC1 (proline rich nuclear receptor coactivator 1)
- IFITM1 (interferon induced transmembrane protein 1)
- PYCARD (PYD and CARD domain containing)
- LTBP1 (latent transforming growth factor beta binding protein 1)
- RASGRP1 (RAS guanyl releasing protein 1)
- KLF4 (KLF transcription factor 4)
- NUPR1 (nuclear protein 1, transcriptional regulator)
- MATN2 (matrilin 2)
- KRT19 (keratin 19)
- TNS3 (tensin 3)
- AHNAK (AHNAK nucleoprotein)
- RABGAP1L (RAB GTPase activating protein 1 like)
- S100A4 (S100 calcium binding protein A4)
- PLAGL1 (PLAG1 like zinc finger 1)
- ABHD4 (abhydrolase domain containing 4, N-acyl phospholipase B)
- SCGB1A1 (secretoglobin family 1A member 1)
- EFNA1 (ephrin A1)
- MFAP3L (microfibril associated protein 3 like)
- TRIM29 (tripartite motif containing 29)
- GAA (alpha glucosidase)
- AHNAK2 (AHNAK nucleoprotein 2)
- GSTM3 (glutathione S-transferase mu 3)
- H2AC25 (H2A clustered histone 25)
- BEX3 (brain expressed X-linked 3)
- FGG (fibrinogen gamma chain)
- FBLN1 (fibulin 1)
- DCN (decorin)
- BNIP3L (BCL2 interacting protein 3 like)
- PENK (proenkephalin)
- MXRA5 (matrix remodeling associated 5)
- IGFBP3 (insulin like growth factor binding protein 3)
- IFIT1 (interferon induced protein with tetratricopeptide repeats 1)
- ANXA4 (annexin A4)
- RAB40B (RAB40B, member RAS oncogene family)
- ISG15 (ISG15 ubiquitin like modifier)
- EHD3 (EH domain containing 3)
- SCYL3 (SCY1 like pseudokinase 3)
- TUBA1A (tubulin alpha 1a)
- KIF2C (kinesin family member 2C)
- AKR1C1 (aldo-keto reductase family 1 member C1)
- SLC1A1 (solute carrier family 1 member 1)
- RETREG1 (reticulophagy regulator 1)
- LDOC1 (LDOC1 regulator of NFKB signaling)
- CRYAB (crystallin alpha B)
- PDCD4 (programmed cell death 4)
- HBB (hemoglobin subunit beta)
- BLVRB (biliverdin reductase B)
- RGS2 (regulator of G protein signaling 2)
- CFB (complement factor B)
- ELF3 (E74 like ETS transcription factor 3)
- GSN (gelsolin)
- MME (membrane metalloendopeptidase)
- DDR1 (discoidin domain receptor tyrosine kinase 1)
- IL1B (interleukin 1 beta)
- WIPI1 (WD repeat domain, phosphoinositide interacting 1)
- H2AC6 (H2A clustered histone 6)
- SYNE2 (spectrin repeat containing nuclear envelope protein 2)
- SERPINB3 (serpin family B member 3)
- PIK3R1 (phosphoinositide-3-kinase regulatory subunit 1)
- COL2A1 (collagen type II alpha 1 chain)
- GLUL (glutamate-ammonia ligase)
- MMP7 (matrix metallopeptidase 7)
- TCEAL4 (transcription elongation factor A like 4)
- TSC22D3 (TSC22 domain family member 3)
- OPTN (optineurin)
- QPRT (quinolinate phosphoribosyltransferase)
- SC5D (sterol-C5-desaturase)
- CFD (complement factor D)
- TFPI (tissue factor pathway inhibitor)
- CYB5R1 (cytochrome b5 reductase 1)
- SESN1 (sestrin 1)
- TXNIP (thioredoxin interacting protein)
- TNXB (tenascin XB)
- YPEL5 (yippee like 5)
- MFAP5 (microfibril associated protein 5)
- BTG1 (BTG anti-proliferation factor 1)
- TPM2 (tropomyosin 2)
- TRIM22 (tripartite motif containing 22)
- MYL9 (myosin light chain 9)
- MX2 (MX dynamin like GTPase 2)
- GULP1 (GULP PTB domain containing engulfment adaptor 1)
- AKR1C2 (aldo-keto reductase family 1 member C2)
- PDGFRA (platelet derived growth factor receptor alpha)
- CBLB (Cbl proto-oncogene B)
- SPINT1 (serine peptidase inhibitor, Kunitz type 1)
- CLU (clusterin)
- VLDLR (very low density lipoprotein receptor)
- LCN2 (lipocalin 2)
- DEFB1 (defensin beta 1)
- ATP2B4 (ATPase plasma membrane Ca2+ transporting 4)
- COL1A1 (collagen type I alpha 1 chain)
- RAB9A (RAB9A, member RAS oncogene family)
- RARRES1 (retinoic acid receptor responder 1)
- VTCN1 (V-set domain containing T cell activation inhibitor 1)
- SH3YL1 (SH3 and SYLF domain containing 1)
- MUC1 (mucin 1, cell surface associated)
- PF4 (platelet factor 4)
- VCAN (versican)
- RECK (reversion inducing cysteine rich protein with kazal motifs)
- FABP4 (fatty acid binding protein 4)
- FOXO4 (forkhead box O4)
- MTSS1 (MTSS I-BAR domain containing 1)
- P4HTM (prolyl 4-hydroxylase, transmembrane)

Down-regulated or lower (144):
ANP32B, ANPEP, ASF1B, ASPM, ATAD2, AURKA, AURKB, AZGP1, BIRC5, BUB1, CCNA2, CCNB2, CCND1, CCNE2, CCNF, CDC20, CDC25A, CDC45, CDC6, CDCA3, CDK1, CDKN3, CEACAM1, CENPA, CENPN,
CENPU, CEP55, CHEK2, CHN1, CKS1B, COTL1, CSE1L, CXCL1, DBF4, DLGAP5, DONSON, DSCC1, DTL, DUSP2, DUSP4, DUSP6, EGR1, EGR3, ETV1, ETV5, EXO1, EZH2, FANCI, FEN1, FOSL1,
FOXM1, GINS1, GINS2, GTSE1, H2AZ1, H2BC8, H4C3, HAT1, HBEGF, HJURP, HMGA2, HMGB2, HMMR, HSPA8, IER2, IER3, IGKC, KIF11, KIF14, KIF18B, KIF20A, KIF4A, LAMP5, LBR, LIG1,
LMNB1, MAD2L1, MALL, MCM10, MCM2, MCM3, MCM4, MCM5, MCM6, MCM7, MELK, MKI67, MMP9, MYBL2, NCAPG, NCAPG2, NCAPH, NDC80, NEK2, NELL2, NETO2, NOP56, NUSAP1, ODC1, PARP2,
PBK, PCLAF, PCNA, PHGDH, PHLDA1, PHLDA2, PLAT, PLK1, POLE2, PRC1, PRIM1, PTTG1, RAC2, RANBP1, RFC2, RFC3, RFC4, RNASEH2A, RRM1, RRM2, SERPINE2, SHCBP1, SLC20A1, SMC4, SPAG5,
SPC25, SPRY2, SPRY4, STEAP1, STX1A, SYNJ2, TACC3, TMEM158, TMEM97, TMPO, TOP2A, TPX2, TRIP13, TTK, TYMS, UBE2C, UBE2S, ZDHHC6, ZWINT
